# XBP1 KO MOUSE GSE52857 CREEDSID GENE 2766 DOWN

Organism: Mus musculus (genes given as human orthologs)
Source: ChEA3 benchmark signatures
Content: genes that go down after a single transcription factor is knocked out, knocked down or overexpressed (GEO study)

Genes (220):
ABCA2 ABCA9 ABCD3 ACKR1 ADAMDEC1 ADGRF5 ADK AGMO AHSP ALG2 ARHGAP29 ARHGAP42 ATP1B1 B3GLCT BCS1L BPGM BPNT2 BST1 CACNA1E CBR3 CCDC181 CCDC43 CD14 CD302 CD34
CD36 CD37 CD3G CD8A CD8B CD96 CDKL4 CENPV CERKL CLEC9A CMC2 COCH CPB1 CPQ CREB3L2 CRELD2 CRTAP CTRB1 CTSW CXCL13 CYSLTR2 DAPL1 DBP DGAT2 DLG2
DNAJC18 DNAJC3 DPP7 EID2B ENPP2 ENPP4 ENPP5 EPM2A EPS8L1 ETS1 EYA1 FASTKD1 FN1 FPGT GALC GAPT GCLC GCSAM GCSH GGA2 GIMAP3P GIMAP4 GIMAP6 GLRX3 GPRC5A
GTF2E1 GYPA GZMA GZMB HACD4 HCFC2 HECTD2 HEPACAM2 HGSNAT HIC1 HOXC4 HSD11B1 HYOU1 IGFBP7 IGHG3 IGHM IGKC IGKJ1 IL2RB IL6 IL7R ITGA8 ITGB2 ITM2A JCHAIN
JKAMP KBTBD8 KCNJ16 KCNJ2 KCTD7 KDM5B KLRC1 KLRG1 LARGE1 LCK LCN2 LRRC63 LYSMD2 MAB21L3 MAGEE1 MAPDA MED18 METTL1 MID2 MIR376B MIR411 MLEC MLLT11 MRPL22 MRPS34
MYB MYO6 NCR1 NDUFA1 NDUFAF4 NFXL1 NKG7 NR1I3 NUDCD2 NXPE2 OXCT1 P2RY13 P2RY14 P3H2 PAQR9 PCP4 PDE2A PDE8A PDIA5 PDIA6 PFKFB1 PFN2 PGLYRP2 PGM2L1 PLAAT3
PLPP1 PLS3 POLR3G PPARGC1A PRKAR2B PRKCQ PTGER3 PTGR3 RAD1 RBBP9 RCN3 RDH12 RDH14 RETREG3 RFESD RINL RIT1 RPAP3 SCEL SCN2A SEL1L3 SELENOS SELL SEMA6D SERPINB7
SERPINI1 SLC15A2 SLC1A5 SLC25A53 SLC33A1 SLC35E3 SLC41A2 SLC8A2 SLC9A2 SNORD96A SPART SPN STRADB SULT1A1 SURF1 SUSD2 SYT11 TBC1D7 TEX2 THBS1 THEM6 TIMP2 TLR4 TMEFF1 TMEM129
TMEM238 TMEM60 TMEM74 TNFSF10 TOR4A TPCN1 TREM1 TRGV2 TSPYL3 TXNDC11 TYW2 XBP1 XCR1 XIST XRCC5 ZDHHC2 ZFP82 ZG16 ZKSCAN7 ZSWIM1
